Organism: Homo sapiens
Source: Enrichr library RNAseq Automatic GEO Signatures Human
Set type: genes differentially expressed between conditions of a GEO RNA-seq study

Up-regulated or higher (250):
ACKR1, ADGRE2, ADGRE3, ADGRL1, AFDN, AHCTF1, AHSP, AK1, ANKRD11, ANKRD20A5P, ANP32B, ANPEP, ANXA9, AP000687.1, APBB1, ARAP3, ARG1, ARHGAP35, ASCC2, ATP8B2, BAG1, BAIAP3, BBOF1, BCL11B, BCL2L1,
BCL9L, BCR, BIN1, BP-2189O9.2, C1QTNF12, CA1, CACNA1I, CASS4, CD2, CD6, CD96, CDH2, CDKN1C, CEMP1, CFAP45, CH17-472G23.4, CHD3, CHD4, CKB, CNNM3, COL6A2, CROCC, CTD-2576F9.1, CXCL6, CXCL8,
CYP4F3, DCAF12, DCHS1, DDIT4, DIAPH1, DMTN, DPEP3, DPM2, DUSP16, DUSP2, DYNC2I1, EHMT2, EIF3A, ELAPOR1, ENC1, EP400, EPB41, EPB42, EPHA1, EPHB4, EPHB6, ESPN, ETS1, FAR2P3, FBXL16,
FBXO7, FKBP8, FLNA, FOXO3, FOXO4, GATA1, GATA3, GMPR, GPX3, GTF3C1, GUK1, GYPB, GYPC, HAGH, HBA1, HBA2, HBG1, HBG2, HBM, HBZ, HCN2, HEMGN, HEY1, HLA-DRB3, HMOX2,
HOXC4, HPCAL4, IFIT1B, IGFBP3, IGHG1, IGHG2, IGHG3, IGHGP, IGHV1-46, IGHV3-74, INCENP, INKA2, INTS1, IRS2, ITLN1, ITPKB, JARID2, KLF1, LAIR2, LAT, LAX1, LILRB3, LMTK3, LPCAT1, LRRC37A4P,
LRRN3, LTBP3, LYL1, MAP2K3, MAP4K2, MATK, MCOLN1, MED25, MEF2B, METTL16, MICAL2, MIMS2, MMP9, MRC2, MRPL23, MT-ND5, MT-ND6, MYADM, MYBPH, MYH9, MYO15B, MYO1G, NAPSB, NCAPH2, NDE1,
NDST1, NECAB2, NECTIN1, NFATC3, NFIX, NPRL3, OPTN, ORM1, OSBP2, PADI4, PBXIP1, PDCD1, PHOSPHO1, PKD1, PKD1P5, PLEKHG3, PLVAP, PNMA6A, POLL, PPP1R12B, PRDM8, PRKDC, PRR12, PSTPIP1, PTMS,
PTP4A3, PTPRN2, RAB3IL1, RAPGEF1, RP11-10O17.1, RP11-295K3.1, RP11-718B12.5, RPS4XP22, RPS6KA2, RTP5, RUNX3, SCARF2, SCML4, SELENBP1, SELENOM, SETD1B, SFMBT2, SKI, SLC12A1, SLC25A39, SLC4A1, SLC6A8, SLCO4C1, SLFN5, SMARCA2,
SMIM24, SMOX, SNCA, SPEN, SPINT1, SPOCK2, SPTAN1, SPTB, SSBP3, STOX1, STRADB, SUN2, SUPT6H, SYCE1L, TAL1, TATDN2P2, TCEA3, TENT5C, TESC, THRA, TJP3, TMC5, TMC6, TMCC2, TMCC3,
TMEM164, TMEM63B, TMEM86B, TNFSF14, TNRC6C, TNS1, TRERF1, TRGV3, TRGV4, TRIM10, TSPAN5, UBE2O, UBXN6, ULK1, USP11, USP36, VNN3P, VWCE, WASH7P, WLS, WNK1, YBEY, YIPF2, YLPM1, ZNF275

Down-regulated or lower (250):
ABCA1, ACSL4, ADM, AFF1, AIM2, ANKRD22, ANXA3, APOL1, APOL2, APOL4, APOL6, ASGR2, ASPHD2, ATF3, ATG3, ATOX1, BATF2, BCRP2, C1QA, C1QB, C1QC, C3AR1, C3orf38, C9orf72, CACNA1E,
CALHM6, CARD16, CARD17P, CARINH, CASP1, CASP4, CASP5, CCR2, CD274, CD300E, CD40, CHD1, CHMP5, CIMAP1B, CLEC6A, CLU, CMAHP, CNIH4, CREB5, CTSL, CXCL10, CXCR2P1, CYBB, DAPP1, DDX60,
DDX60L, DHRS12, DHRS9, DMXL2, DOCK4, DSC2, DSE, DTNBP1, DTX3L, DUSP3, DYNLT1, EPSTI1, ERAP2, ERI1, ETV7, FAM20A, FAM30B, FANCL, FAS, FBXO6, FCER1G, FCGR1A, FCGR1BP, FCGR1CP, FCGR2B,
FCGR2C, FGD2, FGL2, FLVCR2, FNDC3B, FRMD3, GAS2L1, GAS6, GATA2, GBP1, GBP1P1, GBP2, GBP4, GBP5, GCH1, GK, GLRX, GM2A, GNG10, GPR42, GSTO1, GUCY1A1, GYG1, HCAR3, HDC,
HLA-DQA1, HLA-DRB4, HLA-DRB5, HPSE, HSPA6, IDO1, IFI44, IFI44L, IFIH1, IFIT3, IFIT5, IL15, IL15RA, IL27, IRAK3, ISG15, ITGA2B, ITGA7, ITPRID2, JAK2, KCNJ2, KCNMA1, KLHDC7B, LACTB, LAP3,
LCN8, LDHAP4, LGALS8, LHFPL2, LILRB4, LMNB1, LPCAT2, LTA4H, LYRM1, LYZ, MAFB, MARCHF1, MARCO, MCTP1, MEF2A, MS4A4A, MS4A6A, MS4A7, MSR1, MT2A, MTHFD2, MTND4P12, MYL9, MYOF, NAIP,
NFKBIZ, NMI, NOD2, NRG1, NRN1, NUDT19P5, OAS2, OAS3, P2RY14, PAPSS1, PARP14, PARP9, PDCD1LG2, PDK4, PGS1, PI4KAP1, PIK3AP1, PLAC8, PLSCR1, PML, POLB, PPBP, PRKAR2B, PROS1, PSMB3,
PSME2, PSME2P2, PSTPIP2, RAB20, RGPD1, RIGI, RIPK2, RMI2, RP11-124L9.1, RP11-1305N21.3, RP11-159J3.1, RP11-497H16.7, RP11-848G14.2, RP11-848G14.5, RSAD2, RTP4, RUFY4, S100A12, S100A9, SAMD9L, SAT1, SCARF1, SCN3A, SCO2, SDC3,
SEPTIN4, SERPING1, SESTD1, SETP11, SH3GLB1, SHTN1, SIGLEC1, SIRAL2, SKAP2, SLC12A7, SLC45A3, SLC8A1, SMCO4, SMPDL3A, SOCS1, SOCS3, SORT1, SQOR, ST6GALNAC1, STAT1, STAT2, TACSTD2, TAP2, TCN2, TDRD9,
TFEC, TIFA, TLR5, TLR7, TLR8, TMEM176A, TMEM176B, TMEM51, TMT1B, TNFAIP6, TNFSF10, TNFSF13B, TREML1, TRIM22, TRIM69, UBE2D1, UBE2L6, VAMP5, VCAN, VPS9D1, VRK2, WARS1, WASF1, WDFY1, XRN1

Gene list: Cleavage-Resistant Ripk1 Autoinflammation Syndrome GSE127572 1
Study: GSE127572
